Organism: Homo sapiens
Source: Harmonizome dataset LINCS L1000 CMAP Chemical Perturbation Consensus Signatures
Set type: small molecule perturbation
Association: gene-small molecule associations by differential expression of gene following small molecule perturbation
Measurement: gene expression by L1000 assay

Decreased expression (1):
- ATF6 (activating transcription factor 6)

Gene list: genz-644282
